Organism: Homo sapiens
Source: Harmonizome dataset LINCS L1000 CMAP Signatures of Differentially Expressed Genes for Small Molecules
Set type: small molecule perturbation
Association: gene-small molecule associations by differential expression of gene following small molecule perturbation
Measurement: gene expression by L1000 assay

Increased expression (106):
- YPEL5 (yippee like 5)
- BTG2 (BTG anti-proliferation factor 2)
- NELL2 (neural EGFL like 2)
- PLAU (plasminogen activator, urokinase)
- DUSP1 (dual specificity phosphatase 1)
- TRIB1 (tribbles pseudokinase 1)
- LOC100505650
- DNAJB1 (DnaJ heat shock protein family (Hsp40) member B1)
- SFN (stratifin)
- CCN5 (cellular communication network factor 5)
- THBS4 (thrombospondin 4)
- GADD45B (growth arrest and DNA damage inducible beta)
- CLEC11A (C-type lectin domain containing 11A)
- PPP1R15A (protein phosphatase 1 regulatory subunit 15A)
- CHI3L1 (chitinase 3 like 1)
- TCEAL9 (transcription elongation factor A like 9)
- EZR (ezrin)
- JUN (Jun proto-oncogene, AP-1 transcription factor subunit)
- NR4A1 (nuclear receptor subfamily 4 group A member 1)
- IGFBP7 (insulin like growth factor binding protein 7)
- IL1R1 (interleukin 1 receptor type 1)
- KRT6B (keratin 6B)
- FGFR3 (fibroblast growth factor receptor 3)
- THBS2 (thrombospondin 2)
- 1060P11.3
- TPBG (trophoblast glycoprotein)
- HSPA6 (heat shock protein family A (Hsp70) member 6)
- CA2 (carbonic anhydrase 2)
- DDIT4 (DNA damage inducible transcript 4)
- FOSB (FosB proto-oncogene, AP-1 transcription factor subunit)
- PHLDA1 (pleckstrin homology like domain family A member 1)
- CSRP2 (cysteine and glycine rich protein 2)
- MAN2A1 (mannosidase alpha class 2A member 1)
- SULF1 (sulfatase 1)
- DSP (desmoplakin)
- TUBB2A (tubulin beta 2A class IIa)
- XIST (X inactive specific transcript)
- FGFBP1 (fibroblast growth factor binding protein 1)
- IER5 (immediate early response 5)
- ATF3 (activating transcription factor 3)
- PMAIP1 (phorbol-12-myristate-13-acetate-induced protein 1)
- CD9 (CD9 molecule)
- HP (haptoglobin)
- CHAC1 (ChaC glutathione specific gamma-glutamylcyclotransferase 1)
- S100A7 (S100 calcium binding protein A7)
- LRRC15 (leucine rich repeat containing 15)
- SLC7A11 (solute carrier family 7 member 11)
- ANXA1 (annexin A1)
- FST (follistatin)
- DPYSL3 (dihydropyrimidinase like 3)
- DSTN (destrin, actin depolymerizing factor)
- PKP1 (plakophilin 1)
- PTGS1 (prostaglandin-endoperoxide synthase 1)
- ITM2C (integral membrane protein 2C)
- DUSP2 (dual specificity phosphatase 2)
- FN1 (fibronectin 1)
- GLUL (glutamate-ammonia ligase)
- GAS6 (growth arrest specific 6)
- HMOX1 (heme oxygenase 1)
- RBP1 (retinol binding protein 1)
- CDKN1A (cyclin dependent kinase inhibitor 1A)
- FOS (Fos proto-oncogene, AP-1 transcription factor subunit)
- CEP57 (centrosomal protein 57)
- IER3 (immediate early response 3)
- CADM1 (cell adhesion molecule 1)
- BEX1 (brain expressed X-linked 1)
- GADD45A (growth arrest and DNA damage inducible alpha)
- MOK (MOK protein kinase)
- MMP1 (matrix metallopeptidase 1)
- NIBAN1 (niban apoptosis regulator 1)
- RCBTB2 (RCC1 and BTB domain containing protein 2)
- IGHM (immunoglobulin heavy constant mu)
- KRT6A (keratin 6A)
- GUSBP11 (GUSB pseudogene 11)
- INHBA (inhibin subunit beta A)
- KRT16 (keratin 16)
- CALML3 (calmodulin like 3)
- COL6A2 (collagen type VI alpha 2 chain)
- COL8A2 (collagen type VIII alpha 2 chain)
- S100A2 (S100 calcium binding protein A2)
- FOSL1 (FOS like 1, AP-1 transcription factor subunit)
- LOXL2 (lysyl oxidase like 2)
- EGR1 (early growth response 1)
- CD163 (CD163 molecule)
- MMP11 (matrix metallopeptidase 11)
- HSPA2 (heat shock protein family A (Hsp70) member 2)
- LDLR (low density lipoprotein receptor)
- TNFAIP3 (TNF alpha induced protein 3)
- ASNS (asparagine synthetase (glutamine-hydrolyzing))
- CPA3 (carboxypeptidase A3)
- SERPINB2 (serpin family B member 2)
- KRT5 (keratin 5)
- ALDH1A3 (aldehyde dehydrogenase 1 family member A3)
- HSPH1 (heat shock protein family H (Hsp110) member 1)
- STC2 (stanniocalcin 2)
- SERPINF1 (serpin family F member 1)
- MAFF (MAF bZIP transcription factor F)
- COMP (cartilage oligomeric matrix protein)
- CRELD2 (CRELD disulfide isomerase 2)
- VEGFA (vascular endothelial growth factor A)
- SLC25A13 (solute carrier family 25 member 13)
- LAMA3 (laminin subunit alpha 3)
- RHOB (ras homolog family member B)
- TUFT1 (tuftelin 1)
- DKK3 (dickkopf Wnt signaling pathway inhibitor 3)
- BAG3 (BAG cochaperone 3)

Decreased expression (75):
ABCF3, AGTR1, ANXA3, ARL6IP1, ARL6IP5, BST2, CCNB2, CCND3, CD24, CDC42, CDK4, CDKN1B, CEACAM1, CEACAM5, CENPA, CHPT1, CLIC5, CRYAB, CSK, CXCL14, CXCL5, DDX3Y, EFEMP1, G3BP1, GGT1,
GTF3A, HBB, HES1, HEY1, HOXA10, HPRT1, ID2, JPT1, KCNN4, KRT7, LPCAT1, LPL, LXN, LY75, MARCKS, MET, MPZL1, MYC, NBN, NEBL, NFIB, NPY1R, NR2F2, OXTR, PEBP1,
PIP, PLAC8, PLK1, PLPP2, PPARG, PROM1, PRPF4, PRPS2, PSD3, PTP4A2, RBM47, RPS11, SESN1, SLC1A1, TCN1, TFF1, TFPI, TGFBR3, TIMM9, TM4SF1, TNFSF10, TOP2A, TSPAN8, USP22, YWHAE

Set: BRD-K52075040_-666_NCIH508_6.0_h_44.4_um
